CPC013 ASC 24H-mls-0412114.0001-10.0
Homo sapiens, Enrichr library LINCS L1000 Chem Pert

Set type: genes differentially expressed after treatment with a drug or compound
Resource: https://clue.io/

Up-regulated or higher (23):
- AKR1C1 (aldo-keto reductase family 1 member C1)
- AICDA (activation induced cytidine deaminase)
- ARHGAP19 (Rho GTPase activating protein 19)
- NTRK2 (neurotrophic receptor tyrosine kinase 2)
- CYSLTR2 (cysteinyl leukotriene receptor 2)
- DDX27 (DEAD-box helicase 27)
- CGGBP1 (CGG triplet repeat binding protein 1)
- GPC1 (glypican 1)
- CASKIN2 (CASK interacting protein 2)
- B4GALT1 (beta-1,4-galactosyltransferase 1)
- ANKRD12 (ankyrin repeat domain 12)
- DLEC1 (DLEC1 cilia and flagella associated protein)
- ARHGAP25 (Rho GTPase activating protein 25)
- CLN3 (CLN3 lysosomal/endosomal transmembrane protein, battenin)
- CD81 (CD81 molecule)
- AKT1 (AKT serine/threonine kinase 1)
- PRB1 (proline rich protein BstNI subfamily 1)
- CDKN2D (cyclin dependent kinase inhibitor 2D)
- AIF1 (allograft inflammatory factor 1)
- TWF2 (twinfilin actin binding protein 2)
- CLCN7 (Cl-/H+ antiporter 7)
- DHRS2 (dehydrogenase/reductase 2)
- OPLAH (5-oxoprolinase, ATP-hydrolysing)

Down-regulated or lower (20):
- PRPF18 (pre-mRNA processing factor 18)
- DNAH3 (dynein axonemal heavy chain 3)
- MARS1 (methionyl-tRNA synthetase 1)
- AOX1 (aldehyde oxidase 1)
- ATP6V0C (ATPase H+ transporting V0 subunit c)
- HNRNPA3 (heterogeneous nuclear ribonucleoprotein A3)
- CALM1 (calmodulin 1)
- KIAA0319L (KIAA0319 like)
- KAT7 (lysine acetyltransferase 7)
- ECPAS (Ecm29 proteasome adaptor and scaffold)
- PRY (PTPN13 like Y-linked)
- TCERG1 (transcription elongation regulator 1)
- IGHA1 (immunoglobulin heavy constant alpha 1)
- ST8SIA3 (ST8 alpha-N-acetyl-neuraminide alpha-2,8-sialyltransferase 3)
- DECR2 (2,4-dienoyl-CoA reductase 2)
- NUP133 (nucleoporin 133)
- FOXM1 (forkhead box M1)
- WASHC3 (WASH complex subunit 3)
- ARID4A (AT-rich interaction domain 4A)
- TRAM2 (translocation associated membrane protein 2)
